LJP005 MCF10A 3H-BX-912-10
Homo sapiens, Enrichr library LINCS L1000 Chem Pert

Set type: genes differentially expressed after treatment with a drug or compound
Resource: https://clue.io/

Up-regulated or higher (75):
FBLN1 TMT1A IGHM ALDOC LGALS1 DPT TPSB2 STAP2 MAOB CFD SLC2A3 FOSB GSN SELENBP1 LYZ FLNB FOS PRKCD CD55 HLA-DOB PROM1 PRSS8 CDS1 DAPK1 NPDC1
SLC37A4 ACKR3 CD74 HAPLN1 TPSAB1 STS IFI27 APOD ICAM1 HLA-DQA1 CRLF1 MSLN CPM SOX4 CD40 CXCR4 RASGRP1 GSTA1 GCNT3 TNFAIP8 ALDH2 BHLHE40 TNIP1 VAMP8 UGCG
PELI1 FOLR1 MALL TSC22D3 CDKN2C RAB11FIP1 NHERF1 COMP CTSS RGS2 CYBA TXNIP NPTX2 CD36 PRG2 SLC25A36 SPON1 P4HB PRKCI XIST ERAP2 H2BC8 FKBP1B TNFSF10 MTF2

Down-regulated or lower (35):
- ADRB2 (adrenoceptor beta 2)
- APBB2 (amyloid beta precursor protein binding family B member 2)
- CAV1 (caveolin 1)
- CCNF (cyclin F)
- COL1A2 (collagen type I alpha 2 chain)
- CX3CR1 (C-X3-C motif chemokine receptor 1)
- DKK1 (dickkopf Wnt signaling pathway inhibitor 1)
- DUSP4 (dual specificity phosphatase 4)
- EPB41L4B (erythrocyte membrane protein band 4.1 like 4B)
- FJX1 (four-jointed box kinase 1)
- ID1 (inhibitor of DNA binding 1)
- ID3 (inhibitor of DNA binding 3)
- JADE2 (jade family PHD finger 2)
- KCTD5 (potassium channel tetramerization domain containing 5)
- LIMCH1 (LIM and calponin homology domains 1)
- MBNL2 (muscleblind like splicing regulator 2)
- METTL3 (methyltransferase 3, N6-adenosine-methyltransferase complex catalytic subunit)
- NR2F1 (nuclear receptor subfamily 2 group F member 1)
- NUP62 (nucleoporin 62)
- PCDH9 (protocadherin 9)
- PCP4 (Purkinje cell protein 4)
- PDXK (pyridoxal kinase)
- PIP (prolactin induced protein)
- POSTN (periostin)
- PRKCA (protein kinase C alpha)
- RIN2 (Ras and Rab interactor 2)
- S100A2 (S100 calcium binding protein A2)
- S100A8 (S100 calcium binding protein A8)
- SCG5 (secretogranin V)
- SNAI2 (snail family transcriptional repressor 2)
- STC2 (stanniocalcin 2)
- TBX2 (T-box transcription factor 2)
- TOR1A (torsin family 1 member A)
- TOX3 (TOX high mobility group box family member 3)
- WSB2 (WD repeat and SOCS box containing 2)
